# CRCGN015_MCF10A_48H:J13

Organism: Homo sapiens
Source: Harmonizome dataset Carcinogenome Chemical Perturbation Carcinogenicity Signatures
Set type: small molecule perturbation
Association: gene-small molecule perturbation associations by differential expression of gene following small molecule perturbation
Measurement: gene expression by L1000 assay

n-nitrosodiethylamine 100.3 um perturbation at 48 h in MCF10A (Carcinogenome)

Increased expression (3):
PRR7 STAP2 BID

Decreased expression (2):
- KRT7 (keratin 7)
- LDHB (lactate dehydrogenase B)
